Organism: Mus musculus
Source: Enrichr library Gene Perturbations from GEO
Set type: genes differentially expressed after knockdown, knockout, mutation or overexpression of the named gene
Resource: http://www.ncbi.nlm.nih.gov/geo/

Up-regulated or higher (295):
0710001D07Rik, 1110002E22Rik, 2310039F13Rik, 2310050P20Rik, 2310058N22Rik, 2310067E19Rik, 2610021A01Rik, 2810043O03Rik, 2810416A17Rik, 2900005I04Rik, 2900009J20Rik, 2900022M07Rik, 2900034C19Rik, 2900046F13Rik, 2900084O13Rik, 3100003M19Rik, 3110027N22Rik, 3110039M20Rik, 3110045C21Rik, 3110080E11Rik, 4732423E21Rik, 4832406H04Rik, 4833414E09Rik, 5031426D15Rik, 5230400M03Rik,
5730416O20RIK, 5830411K21RIK, 5830443J22Rik, 5930405F01Rik, 6030400A10Rik, 6330415B21Rik, 6330417A16Rik, 6430537K16Rik, 6430590A07Rik, 6720407P12Rik, 6720420G18Rik, 6720427H10Rik, 6720475J19Rik, 8430408J09Rik, 9030425P06Rik, 9130022E09, 9130024F11Rik, 9330121K16Rik, 9330159M07Rik, 9330199C07Rik, 9430012M22Rik, 9430087N24Rik, 9630019E01Rik, 9930031P18Rik, A130004G07RIK,
A130064L14RIK, A330008L17Rik, A330068G13Rik, A330076H08Rik, A330084C13Rik, A730073F16RIK, A830010M09Rik, A830018L16Rik, A930013F10Rik, A930035E12RIK, Abca8a, Abhd6, Abracl, Adam8, Adamts20, Ago4, AI131651, AI317158, AI451250, AI480624, AI605517, AI835735, Ajuba, Akap9, Akr1e1,
Aldh1l2, Ankrd49, Antxr2, Arfgef3, Arhgap33, Atp7a, AU018728, AU021025, AY512938, B330016D10Rik, B830012L14Rik, B930053N05Rik, Banp, BC028454, Bcl6, Bend6, Bhlhe22, C030007I01Rik, C230011H18Rik, C230085N15Rik, C78505, C80998, C920006O11Rik, Caap1, Cacnb4,
Casp8ap2, Ccpg1, Cdc42ep2, Cenpv, Cep290, Cfap300, Chd6, Chka, Cnpy4, Col11a1, Creld2, Cyb5r1, Cyp39a1, Cyp51, D030029J20Rik, D030056L22Rik, D130084N16Rik, D14Ertd725e, D230021J17Rik, D5Ertd798e, Dep1, Dlx1as, Dock7, Dubr, E030016H06Rik,
E130002L11Rik, E230012J19Rik, Ect2, Egr1, Egr2, Eif2s1, Eomes, Ephx4, Fam111a, Fat4, Fbn2, Fezf2, Fn1, Fos, Frrs1l, Ftx, G730007D18Rik, Gca, Gm10010, Gm14434, Gm17399, GM19586, GM19879, Gm5089, Gm5141,
Gm7072, Gm7536, Gm8203, Gprc5a, H2-T11-ps, H2bc4, H3c14, Hmgb1l, Hmgn5, Homer1, Hsf2, Id2, Idi1, Ift20, Insig1, Rif1, Jade1, Jpt2, Kctd4, Kdm1b, Klf10, Klhdc1, Kmt2a, Lancl3, Lix1l,
Lnx2, LOC100503244, LOC100505027, LOC552902, LOC552908, LOC553096, LOC624295, Lrif1, Malat1, Map10, Med13l, Mettl8, Mir100hg, Mndal, Mvd, Myo7a, Nav3, Ncapd2, Ncapg2, Nckap5, Ndufs5, Neb, Neurod1, Neurog2, Nfib,
Ninl, Npc1, Ntf3, Nuf2, P4ha1, Paip1, Pals2, Pappa2, Pde4d, Pgm3, Phxr4, Pi4kb, Picalm, Ppfia2, Ppp1r18, Prdm8, Prkx, Qser1, Rad1, Rai2, Rassf7, Rbm12b1, Rbm45, Rell1, Rlbp1,
Rnaseh2c, Ro60, Robo2, Rsl1, Scmh1, Sdf2l1, Serinc5, Setd3, Sh3yl1, Shcbp1, Shisa2, Slc16a6, Slc16a7, Slc67a2, Slco5a1, Slf1, Snapc1, Sox2ot, Sox8, Srl, Srrm4os, Ssbp2, St7, Stk25, Syt4,
Taf9-ps, Tasor, Tes, Tfap2c, Tgds, Tial1, Timmdc1, Tmem123, Tmem178, Tmem181b-ps, Tnc, Tnr, Tut4, Wsb1, Xbp1, Xist, Ylpm1, Ywhaz, Zbtb40, Zeb2, Zfp119a, Zfp119b, Zfp141, Zfp326, Zfp33b,
Zfp386, Zfp518a, Zfp52, Zfp58, Zfp612, Zfp65, Zfp658, Zfp7, Zfp708, Zfp74, Zfp758, Zfp799, Zfp811, Zfp874a, Zfp97, Zfp994, Zfta, Zfyve16, Zkscan3, Zng1

Down-regulated or lower (305):
1700080G18Rik 2810408M09RIK 2900097C17RIK 3930401B19Rik 4833410I11Rik 4833420G17Rik 5930436O19Rik 6030426L16Rik 6720422M22Rik 9430098F02Rik AA407175 Abca1 Abcb10 Abcb1a Abcc4 Abhd3 Ache Acr Acsf3 Acta1 Agt Ahi1 Ahsp AI506816 AI606473
Ak7 Alas2 Amn Amy1 Angptl4 Ankrd34b Hap1 Aph1c Aplnr Aplp2 Apoe Apold1 Aqp1 Aqp4 Aqr Arv1 Asb4 Atp6v0a1 Avp AW551984 B3galt1 BC046401 BC100530 Bmp6 C1qa
C1qc C530005A16Rik Ca10 Ca2 Cacnb2 Calb2 Calcr Calml4 Casd1 Casp7 Cbln4 Cbr3 Ccdc184 Ccs Cdh20 Cds2 Cenpb Cfap126 Cfap144 Cfap161 Chchd10 Cirbp Cldn5 Clic6 Clstn1
Clybl Cmtm5 Cnfn Cntn4 Col18a1 Copg2os2 Cox6b2 Creg2 Cyba D130023J23RIK Dagla Dcaf7 Ddc Ddx3y Dkkl1 Dlg4 Dlk1 Dlx6 Dmkn Dmrtb1 Dnah6 Dnm1 Duxbl1 Dynlrb2 Dyrk1a
E430024C06RIK Ebf4 Ecel1 Ednrb Efhd2 Eif2s3y Elmo1 Endod1 Enkur Fam107a Fem1b Fezf1 Fgd5 Fign Flywch2 Folr1 Fscn1 Fxyd1 Gabra3 Gabrg1 Gad1 Gad2 Gal Gbx1 Gbx2
Gfap Gfra1 Ghr Gja4 Gm14399 Gm19313 GM19576 Gm19935 Gm3579 Gnptg Gosr1 Gpam Gpr151 Gpr165 Gpr27 Gpx3 Grb10 Gsta4 H2-T13 Hba-a2 Hbb-b1 Hepacam Hmgcs2 Hpcal1 Htr2c
Htr7 Id4 Il6st Impact Ino80c Insyn2b Irs4 Isl1 Itga7 Itih3 Kcna5 Kcna6 Kcne2 Kdm5d Kifc2 Klhl42 Krt18 Lgals9 Lhx1os Lhx8 Lhx9 Lin7c LOC100504128 Lrrc23 Lrrc3b
Lrrc4b Lsg1 Lypd6b Lyplal1 Map2 Mapk9 Ebf3 Meg3 Meig1 Mid1 Mlc1 Mllt1 Mt2 Mthfsl Nap1l5 Neat1 Necab2 Net1 Nkx2-2 Nova1 Nrsn2 Ntn1 Ntng1 Olfml1 Olfml3
Opa1 Oprl1 Mia Otx2 Pacrg Paqr8 Parm1 Pcbd1 Pcdh11x Pcp4l1 Pi4k2a Pierce1 Pigk Plpp3 Pltp Pmch Pnma8a Pnoc Prox1 Cap1 Psg23 Ptprn Rasgrp1 Rasip1 Rcan2
Resp18 Rgs10 Rmst Rsph1 Rsph4a S100a16 S100a8 S100a9 Scg2 Serpina3n Shox2 Slc10a4-ps Slc12a5 Slc23a2 Slc25a18 Slc40a1 Slc6a20a Slc6a7 Slc7a3 Slc7a5 Snhg11 Sorcs2 Sorcs3 Sox17 Sox18
Spa17 Spock2 Spring1 Sprn Ssbp4 Stom Stxbp1 Syt13 Sytl2 Tcf7l2 Tekt1 Tekt2 Tent5a Tent5c Tfrc Timp4 Tlr1 Tm4sf5 Tmem117 Tmem254 Tmem255a Tmem267 Tnfrsf19 Tollip Tom1
Tppp3 Trhr Tril Tspan33 Ttr Ttyh1 Txnip Ufsp1 Ugt1a10 Vat1l Vgf Vstm2l Vwc2l Vwf Xlr3b Zcchc12 Zfhx3 Zfhx4 Zfp423 Zfp503 Zfp521 Zfp64 Zfp949 Zfp979 Zic1
Zic3 Zic4 Zic5 Zkscan16 Zmat4

Set: Ndel1 KO mouse GSE35366 sample 1621
Study: GSE35366
